Naftopidil
Homo sapiens, Enrichr library LINCS L1000 Chem Pert Consensus Sigs

Set type: genes differentially expressed after treatment with a drug or compound
Resource: https://maayanlab.cloud/sigcom-lincs/#/Download

Up-regulated or higher (244):
A2M, ABHD11, ACAD8, ACOX2, ACP2, ACTN1, ADAM9, ADGRL4, ADH1B, AKR1C1, AKR1C2, AKR1C3, ALDH1A3, ALDH3A1, ANGEL2, AR, ASPM, ASRGL1, ASS1, ATP2A3, ATP5F1D, BCAS3, BCHE, BCR, BIK,
BIRC5, BMP4, BPHL, C2CD2, C6, CASP10, CASP8, CCDC85B, CCL20, CCNB2, CCND2, CCR2, CD1D, CD46, CD7, CDC45, CDK1, CFAP45, CFH, CIAO3, CKB, CLDN3, CLDN4, CLIP3, CLMN,
CNNM3, COQ2, COQ8A, CP, CRIP2, CRLF1, CSGALNACT1, CXCL1, CXCL2, CXCL3, CYP1B1, DAPK1, DCXR, DEGS1, DENND1B, DEPP1, DNAAF5, DNPH1, DPYD, DTL, DUOX2, EFHC2, EFNA1, EGFL7, EIF1AY,
EIF5A, ELK3, ELP5, EPHX1, F12, FABP6, FEN1, FGL2, FIS1, FLOT2, FMO3, FOLR1, G6PD, GALNT1, GAPDH, GCAT, GCLC, GFOD1, GIMAP6, GLB1L2, GNA15, GNG11, GSAP, GSTT1, GTF3A,
GTPBP8, GUCY1A1, GUK1, HLA-DQA1, HPN, IARS2, ICAM2, IDH2, IFI16, IGFBP1, IGFBP2, IKZF1, IL32, IL6R, INAVA, INPP4A, IPO9, ITGAE, KCTD12, KDELR1, KDM5D, KIF4A, KLHL3, KLK3, KMO,
KRT18, KYNU, LAPTM4B, LCN2, LDOC1, LEPR, LGALS2, LIMCH1, LPAR6, LSM2, LST1, LYN, MAOA, MCM3, MCM5, MEOX2, MEST, MFNG, MIPEP, MMP7, MOK, MRPS2, MSMB, MZB1, NAAA,
NEDD9, NETO2, NOTCH1, NR2F2, NRCAM, NUCKS1, NVL, OPN3, PCP4, PDCD6, PDE10A, PDE9A, PDZK1IP1, PHTF2, PIEZO1, PLAAT4, PLAC8, PLN, PLOD2, PMM2, PNKP, POLG2, POLR2I, POLR2L, PPOX,
PPP1R1A, PRKACB, PRKCB, PRMT1, PRMT2, PROM1, PRR7, PTBP1, PTK2B, PTP4A3, PUF60, RACGAP1, RERE, RFC2, RHOBTB1, RIPK4, RNF130, RNF144A, RNF167, RPS4Y1, RRM2, RTN1, RUVBL2, SARS2, SCNN1A,
SELENOW, SEMA4C, SH3TC1, SLAMF7, SLC1A3, SLC25A11, SLC25A14, SLC27A5, SLC38A10, SLIT2, SMAD1, SNAP25, SORBS2, SPART, SPATS2, SPRY1, SPTSSA, STUB1, SUV39H1, TARP, TFEC, TFPI, TGM2, THAP7, TKT,
TLN1, TMEM158, TMEM165, TNFAIP8, TNFRSF21, TNFSF4, TOP2A, TRAPPC3, TRIB2, TRIM28, TSPAN4, TXNIP, UGP2, USP9Y, WASHC4, WDR13, WT1, YBX3, ZNF580

Down-regulated or lower (246):
ADIRF, ADM, ADRB2, AHNAK, ANOS1, ANXA5, AOC1, AOPEP, APOLD1, ARAP2, ARMCX3, ARMCX6, ATG3, ATP6V1C1, AUTS2, BAMBI, BHLHE41, BST2, CA2, CAPN6, CARMIL1, CBX1, CCN2, CCNH, CD55,
CD59, CDKN1A, CFDP1, CHPT1, CLC, CLIC3, COL15A1, COL5A2, COL6A3, CPA3, CPB1, CSRP2, CST3, CTSE, CTSV, CXCL14, CYB5A, CYB5R2, CYTL1, DAXX, DDIT3, DDX21, DEFB4A, DLD, DLK1,
DNAJB1, DNAJB9, DOCK9, DSC3, DSG1, DSG3, E2F2, ECM1, EDN3, EDNRB, ELL2, ENTPD3, EZR, F13A1, F3, FAM107A, FERMT1, FGFR3, FOXF1, FSTL1, GJA1, GM2A, GNAI1, GPC3, GPM6B,
GPRC5A, GRAMD2B, GREM1, HEPH, HEY1, HIGD1A, HLA-B, HMGCS1, HOPX, HOXC6, HSPA1A, HSPA2, HSPA5, HSPA6, HSPB8, IFI27, IFIT1, IFIT3, IFRD1, IKZF5, IL1RN, IRS1, ISG15, IVL, KRT14,
KRT16, KRT17, KRT23, KRT6A, KRT6B, LAMC2, LASP1, LGALS1, LHFPL2, LTBP1, LY6D, LYPD3, MAB21L2, MAGEA1, MAP1LC3B, MAP7, MAPK13, MATN2, MEF2C, MEIS1, MFAP3L, MKNK2, MME, MMP1, MMP19,
MMP3, MNAT1, MOXD1, MS4A3, MT1E, MT1F, MT1G, MT1H, MT1HL1, MT1M, MT1X, MT2A, MYBPC1, NCALD, NEBL, NFKB2, NTRK2, OGFRL1, OLFML3, OPHN1, OPTN, PAK1, PAMR1, PDZK1, PDZRN3,
PEBP1, PEG3, PFDN2, PFKFB3, PHLDA1, PI3, PIP, PLIN2, PLP1, PPBP, PPP1R15A, PRDX2, PRSS3, PSD3, PSMD4, PTGS2, PTH2R, PTHLH, RAB1A, RASSF2, RBP1, RCAN1, RELB, RFTN1, RGCC,
RGS1, RGS13, RGS2, RIMBP2, RND3, S100A10, S100A2, S100P, SAT1, SCD5, SCGB2A2, SCRG1, SEC62, SEMA5A, SEMA6A, SERPINA1, SERPINB1, SERPINB2, SERPINB4, SERPINB5, SGCD, SH3BGR, SLC1A4, SLC2A1, SLC2A3,
SLC2A5, SLC38A1, SLC39A8, SLC7A11, SLC7A5, SOX9, SPAG9, SPATS2L, SPINK5, SPP1, SPRR1A, SPRR1B, SPRR2B, SPRR3, SQSTM1, SRGN, SSBP2, STAP2, STAR, STC1, STC2, STK10, SULT1C2, SWAP70, TBX3,
TCN1, TENT5A, TFF1, TFF3, TFRC, TGFBR3, THBS4, TKTL1, TMPRSS4, TNFAIP6, TOB1, TP63, TPBG, TPD52L1, TRIM29, TYRP1, UST, WIF1, XBP1, ZNF165, ZNF652
